Organism: Homo sapiens
Source: Harmonizome dataset LINCS L1000 CMAP CRISPR Knockout Consensus Signatures
Set type: gene perturbation
Association: gene-gene associations by differential expression of gene A following perturbation of gene B
Measurement: gene expression by L1000 assay

Increased expression (250):
KRT14 TNFSF10 IFI27 DNAJA3 S100A7 CXCL10 SERPINB2 IL32 SLPI EFNA1 KRT17 AKAP12 CXCL11 IFI44L USP18 S100A8 ATP6V1D LCN2 HMOX1 RNF167 DIPK1A DEFB1 IFI6 AZGP1 KRT16
ABLIM1 COG7 CRYAB KRT6A OPTN CXCL8 ATF3 WASHC4 PDZD2 ALDH1A3 IFITM3 KLK5 CXCL13 MVP ISG20 GBP1 S100A9 TNFAIP3 IL1RN RTP4 CALML5 KLK10 NXN CCNB1IP1 CCL20
LAMB3 TACSTD2 GZMA CD55 KYNU GCH1 CCL5 TNFSF4 TGM2 PRSS21 ISG15 PCBD1 CFB KLF6 POLDIP2 PRF1 ANG TGM1 NOX4 NUPR1 IFIH1 FOXO1 TRIM16 TNFRSF10B SPRR2B
LAMC2 OSBPL10 MT2A RELB S100A2 BST2 HBEGF DSP PFKP HPS5 KRT1 SLAMF7 HOPX SPRR1B NKG7 XIC PACSIN2 MT1E MMP10 TUBB2A PDZK1IP1 IFIT3 GSTP1 ANXA3 PIP5K1A
GABRP DEPP1 SFN PPP1R15A ISLR GATA6 IRF9 IL15RA NFKBIA MX1 PI3 GSDME IFI44 KLK6 TMEM45A IL2RB PIEZO2 SPRR1A MT1HL1 KRT6B LAMP3 RIGI KLK8 RSL1D1 INHBA
AIM2 TNFAIP2 MPHOSPH8 MMP11 SP110 IFI35 MT1G GIMAP4 PIK3CD HCP5 IFIT1 OAS1 ATP6V0E1 HSPA4L OASL ATP9A CRCT1 SAMD9 LTB LY6D P4HA2 LIF ELOVL5 DUSP14 BPHL
PHF11 BPGM OAS2 XAF1 TNIP1 OXA1L RHCG MYC PRAME NAB1 KRT81 MYH10 MLPH RARRES2 AKAP9 DEFB4A CXCL1 KRT5 RASGRP1 DRAM1 IL18 APOL2 SCEL TNFRSF9 KRT7
ATP6V0C ZC3H12A KLK7 CLCA2 KMO GZMK SERPINB5 GEM ANTXR1 CERS2 MEIS2 CDKN1A NEK7 GPR137B DDX60 SHTN1 MT1X RRBP1 BHMT2 IL36G BCHE LIMA1 CTH LGALS2 CSTA
DCN FSTL3 HNMT PSEN1 RND1 TSC22D1 LGALS8 AKAP8 ARHGAP12 SERPINB1 DPP4 LYPD3 MX2 NMT2 STAT6 SYT17 WWTR1 SEC24A ZFYVE26 ALDH1A2 ME1 GPRC5A IL1A AKR1B10 ZKSCAN1
AMDHD2 UBE2I EDN1 NEDD9 SIX2 BECN1 PLK3 KCNN4 SFTPB CCL4 SP100 CD34 TNFSF9 IRF7 TNFRSF12A KLK11 AMOTL2 GJA1 PSMB5 SOD2 S100A14 ZFP36 BIK SERTAD2 ADAM19

Decreased expression (249):
SSBP2 IGFBP5 FGFR3 MAP7 OLFM4 OLFM1 TMT1A ZBTB18 SELENOP DLK1 BEX1 PCSK1 RPS4Y1 BHLHE41 NTS TFF3 KRT19 LYZ RRS1 GRIA2 AGR2 NTRK2 PTP4A2 FABP1 KRT20
NPTX2 HOXC6 TPBG SPINK1 HSD17B2 LMO3 CLC PTGS2 CCNF STC1 HEPH NANOG TOB1 CXCL12 COPS7A HHEX ID1 SCGB1D2 RASA4 ATP5ME SPINT2 CPE CDCA4 COL1A2 CXCL14
HMGB2 MYBL1 NLGN4X MMP3 PRDX2 DCLK1 ADD3 SGCG TNC ATP8A1 RAB11A CTSZ FOXM1 SERPINA1 ANPEP DEFA5 FST SERINC5 SSX2IP FBXO11 EPCAM ACAT2 MB PDE8B TENT5C
NEK2 PCP4 PKIA MANSC1 SCD LOC283683 PRKDC SNAP25 HADHA RRAGA TMEM47 FADS1 RPA3 PADI2 PCCA SLC24A3 THBS4 LTBP1 IRX5 FIS1 PTPRN2 ITM2A INSR INSIG1 PRODH
MAOA CLCA1 HMGB1 ESRP1 OIP5 TFDP1 CPA3 SDC2 HMGN5 PDCD4 THY1 SCD5 ATP1A2 DPYSL2 PCDH9 RGS5 CPVL LIN28A ZNF329 TPSAB1 CHGB LYN PF4 FBXO5 CTNNAL1
TIMM17B PPA2 RAD21 MYH11 NSD2 APOA2 MAP3K5 OPHN1 AKAP7 VAMP1 SERPINE2 CDH1 ADCY1 SLC37A4 PRKAR2B TACC3 ATP8B1 MEN1 TBL1XR1 GPA33 THYN1 REPS2 GALNT3 LAMP5 SORL1
HMGCS2 CDKN1B GGCT ZNF721 AUTS2 DACH1 DHRS11 HNRNPA2B1 DPYSL3 FGF13 THOC7 TMEM38B STEAP3 PARM1 XYLT1 BTF3P11 HNRNPR ASRGL1 ZMIZ1 SKP2 DHCR24 LDB2 PFDN4 SLC26A3 KDM5D
SUMO3 TMBIM4 CTSK CYBA ISYNA1 PTTG1 SPC25 DKFZP586I1420 BRCA1 RAP2A SEMA6A LSM5 PPP3CA NUSAP1 SOX2 NRGN RUBCNL ZSCAN18 SFPQ UST CAMP APLP2 ABCC4 ATP5IF1 NFASC
LEFTY1 CD302 SUCLG2 COL6A3 ALPL ATP2A2 HNRNPA3 GPSM2 CCP110 KIF18B KCNJ16 RNF128 EPS8 HS3ST1 LGALS4 DOK5 PRIM1 GBE1 ARFGEF1 RAD51AP1 COL6A2 F13A1 MXRA8 NR1D2 TYROBP
TMEM164 HYOU1 SPARC DBF4 SMARCA2 CDKN2C FKBP5 PGCKA1 HS3ST2 HMGB3 MAP2K6 CKS2 GLB1L2 GNA14 CBX3 SPRY2 DHCR7 ICMT NUDT11 REG1B PARPBP FRAT2 IFT74 CHRM3

Gene set: CSGALNACT1
chondroitin sulfate N-acetylgalactosaminyltransferase 1.  (NCBI Entrez Gene Database, 55790)
Link: https://ncbi.nlm.nih.gov/gene/55790
